Organism: Homo sapiens
Source: Harmonizome dataset Carcinogenome Chemical Perturbation Carcinogenicity Signatures
Set type: small molecule perturbation
Association: gene-small molecule perturbation associations by differential expression of gene following small molecule perturbation
Measurement: gene expression by L1000 assay

Increased expression (1000):
CDPF1, UBQLN2, SLC27A3, PTPN6, HEBP1, BPHL, H2BC21, TENT4A, MMP2, UBE2L6, PLP2, ABHD4, BLCAP, IL1B, CXCR4, TRIM13, CIAO3, PPP1R13B, TRAPPC6A, FOS, ZFP36, H2BC12, DYRK3, GHR, FUT1,
SHB, GFOD1, IFNAR1, TIMP2, INPP1, IGFBP3, RAB21, OXCT1, PRKX, PMAIP1, STK10, ARL4C, SMIM40, GADD45B, PIK3CA, SOCS2, NOTCH1, PTK2B, NIT1, PMM2, RFNG, CPSF4, MSRA, ATP11B, LRP10,
CEBPD, SUPV3L1, GPC1, SOX2, GADD45A, LPAR2, MCOLN1, CHAC1, TCEA2, CTSD, MUC1, P4HTM, CCNA1, BUB1B, STAP2, CAPN1, PLA2G4A, FCHO1, PTGS2, NFKBIE, NVL, PRR15L, ITFG1, TESK1, CORO1A,
STXBP2, CEBPZ, SH3BP5, TERT, HPSE, NMU, HTRA1, LSR, CTSL, EDN1, H1-2, CD9, RAC2, MAMLD1, RIPK1, TSC22D3, TSEN2, LYN, ACKR3, FZD1, CDC45, ATP6V1B1, FGFR2, TGFB3, PTK2,
IER5, RAI14, ST3GAL5, TLR3, GRAMD1C, CSNK1E, ALAS1, SNX7, EZH2, TFAP2A, LPAR3, MLLT11, KLK8, COL4A1, AMOTL2, PLCH2, CD52, H2BC3, CCL2, PCK1, STX4, ADGRG1, BTK, RTN2, RTL8A,
HERC6, FAABTP, NUAK2, RIPK4, ADIRF, KHDC4, UNC13A, ZNF623, RND3, PTPRK, XPNPEP3, BAMBI, LRAT, IL10RB, GPR18, BACE2, ZNF362, MSLN, KCNS3, HLX, CYCS, ECM1, ETFDH, ZNF467, SCPEP1,
MAGI2, ARHGAP8, ARID5B, EPN2, CACNB3, PRRG4, CTNND1, DDB2, FKBP4, DGKA, IFT70A, EXPH5, CHST4, DUSP11, UST, PCLO, H2AC25, LGMN, ITGA5, TES, TUFT1, TUBB6, H1-4, LRRC8E, NCF2,
YPEL5, PRKAG2, TSPAN12, SPATA7, CYP26A1, KCNJ2, CAMSAP2, DRAP1, LOXL1, SHC1, H1-5, POLH, SPINT1, APOBR, PDE9A, FAM246A, SNX13, STBD1, ATF3, GBX2, XRCC2, TRHDE, FLT1, TDRD3, PRSS16,
CD44, FLT4, TNFRSF6B, CAB39L, PLXNB2, ZNF322, LDOC1, QSOX1, MMP1, H2BC9, FBXL12, TIAM1, H2AC19, H2AJ, ISYNA1, ZNF12, AIRIM, MICALL2, THAP10, DNM1, FAIM, TPBG, WASHC5, SH2D3A, MYLIP,
ELMO3, VSX1, CDC42EP3, ARHGEF16, FKBPL, FOSL1, CYB561, ZBTB3, EMC10, SIX3, KDM6B, DPH2, H2AC6, GABRE, NOL3, FRMD4B, OSER1, RPS6KA2, PMVK, SLC17A4, TRAP1, NPTX2, ARHGEF9, VAV1, STYK1,
OPN1MW3, LRPAP1, RBM8A, NMRK1, EGF, GUCA2B, CRABP2, ETHE1, GBA3, MMP24OS, DDR1, LY6G6C, GMFG, PARM1, DSE, L2HGDH, TRIM22, FAM234B, CITED2, SBDS, NPDC1, DMTF1, HAO2, TMEM35A, KIAA0930,
PRCP, SH3D19, H1-3, MOCS1, PTMS, MAFF, SRI, NOSIP, DECR1, BMP2, ZCCHC10, CCRL2, CYP4B1, DUSP4, SPI1, DFFA, PFKFB3, ULK1, GRN, ZFR2, KIAA0319, ADAM9, RHBDF1, SEC14L4, ALDH7A1,
ZC3H12A, EDEM1, SLFN12, ICAM5, RALYL, CAMK1D, CRIM1, AOC1, ARHGEF12, JUP, RAI2, ZNF500, EPAS1, TNNT1, BZW2, CYP2C8, LTB, SDC1, ZNG1A, HHLA2, ITGAE, SYNPO, MOSPD1, SLC6A8, ZDHHC11B,
SLC2A11, TIGAR, WLS, UCP1, SLC6A3, PFKM, SLC30A1, DKK3, DENND2D, CYP4F11, SGCB, P4HA2, NAT8, H2BC5, AMH, UGT1A8, LY6H, KLHL27, TNF, DUSP14, MAGEH1, NRXN3, DNASE2, CYP39A1, GPR87,
ADGRF1, BEX4, TBXA2R, RBPJL, C2CD2L, DRAM1, NDRG1, CPT2, IL15RA, TNFRSF12A, PAFAH2, PIK3R3, RNF44, CD83, RAB13, EMP1, BCAM, TDP2, SCIN, F11R, S100A14, KIAA0040, TRIM56, LMAN1L, SEPTIN10,
PCDHA9, CAV2, REL, DNAJC28, DBF4B, GRB7, RBM41, NECAP1, SLC16A2, RNF122, MACO1, SCARF1, ZDHHC13, THSD1, IL1A, NOPCHAP1, RUSC2, PTPRF, SCD5, RCBTB2, PLK3, EML2, DPF1, TEX11, SLC16A4,
MED9, TRIM39-RPP21, DENND1B, CSRNP2, RETREG1, EGR1, MMP9, NUCB2, VPS28, GJB5, ECHDC3, ZKSCAN4, ARMCX4, CASP1, H2BC4, COL7A1, DLK2, SIGLEC6, CSGALNACT2, KDR, TMSB15B, RIN2, JCAD, FMNL3, H2BC6,
NNAT, ACOT13, UEVLD, TCIRG1, TNFRSF13B, FBXL18, FJX1, HOXD1, GNAI1, ARNT2, ACP3, GPR85, PCDHGA8, CDK3, EFNA1, LYPD1, PLEKHA1, SERPINB2, DBT, NEU2, USP53, KCNA1, TWIST1, FRK, NADSYN1,
UBE2Q1, OLFML2A, GNA15, UPP1, CUX2, TRIM38, EPS8L1, MBTD1, ADM, LAPTM4A, TNFAIP8L2-SCNM1, BTN2A1, TULP3, GRHL2, SOX18, CD200R1, CAV1, COLEC10, FZD6, NGFR, TMEM156, ROBO3, EID1, KRT32, TP53I3,
MILR1, TIPARP, BDKRB2, NTAN1, RGS16, NUCB1, GPRC5D, CNIH4, TDRD12, HSD17B1, PTHLH, IL26, HCK, SDC4, NCAPD2, NR1H2, SLCO3A1, H2BC14, VEGFA, SPOCK3, PPP1R17, UPB1, KL, CYP2J2, SV2A,
MOB3B, RAB17, RPS6KA6, RASGRP1, ZNF180, PRKCD, RDH5, MATN2, MAP2K5, YIPF3, ADGRL1, POLR1B, SSBP2, ANGPTL4, VWA5A, ANKRD6, LRIG2, BDKRB1, NHLH2, JAG2, FRRS1L, DNAJB5, MEIS2, ECM2, ZNF514,
CLDN7, RHBDL1, YIPF4, CA4, RGCC, IL36R, CPM, GHRH, NR5A2, TRIM45, KIF26B, DAPP1, MAPK12, GPR153, SPSB1, CASP10, CD69, ST18, CELSR1, GNS, PRKD2, TMEM40, SLC25A16, CD300A, ARPC2,
C5AR2, SREK1IP1, VSIG10, MMP15, BSDC1, ADCYAP1, PGAP4, ANO2, ARHGEF5, EPHX1, MMRN2, PELI1, SLC5A3, EGLN3, OPLAH, CCL3L3, CXXC4, ARHGEF4, ECH1, SUPT4H1, HPCAL1, CADM1, CDH22, FSCN2, SCRN3,
DNAJA3, MYOZ3, CUL3, KRT81, EFNB3, UTF1, YTHDF1, EPN3, SEMA3F, LOC122526780, PDZK1IP1, FGF18, SFTPB, KLK10, TAS2R3, PLA2G15, PPIE, CPA2, GABARAPL1, CD55, SLC27A6, TYW2, SIRPA, OR2C1, TMSB4Y,
DENND4A, PIGF, ANGPTL3, PRMT8, KCTD13, CALHM2, TPMT, FBXO3, ZNF136, SLC6A9, ZNF394, KLF7, CD1D, MN1, RETN, NAB2, PHLDA2, EVI2B, BCAT2, BCAP31, MSX2, PIK3IP1, KCNAB3, MANBA, CLPS,
CLIC5, ZNF257, ARHGAP9, THSD4, KLHL1, RRAGB, SAYSD1, RNF139, TMEM212, HOXA2, AURKB, MAD2L1BP, HOXA10-HOXA9, SLC1A1, GPRC5C, WDR26, FRS2, NCF1, S100A13, NTRK1, THEMIS2, DTX2, VEZT, SPTLC3, SPON1,
FOLR3, TXNL4B, UBE2W, STON1, PRAMEF10, NXPH4, CRYBG1, MYOF, IL9, EVI2A, CA7, CAPN11, H2AC7, GNAL, ARMCX5-GPRASP2, EFR3B, CDKN2B, KITLG, SEMA3E, CACNA2D2, DYNLT3, HDGFL3, ELAC1, TLR1, EMP3,
GRM8, PPP1R10, HBEGF, H2BC17, KIAA1614, PTPRE, IRF6, KIR3DL1, PSMB8, TBC1D31, VPS35L, RORB, FRMD4A, BTBD7, HUNK, CSAD, ITM2C, CD37, NHERF2, H4C15, MAN1A2, PCSK1N, RND1, RGS19, GPATCH2L,
DNASE1L1, MTFR1, CREBL2, SLC5A1, GAS6, HOXB5, CELSR2, PEX11A, TIMP1, SLC17A5, GABRA4, CD48, CIRSR, PCDH12, ADAP2, FABP6, CYP2B6, JAG1, CNTNAP3B, CLN8, PEDS1, BAD, DHRS3, DCAF13, TBX5,
FEZF2, KLHL2, SOWAHC, CCDC28A, DTX4, HPGDS, GPR162, CHODL, BTG3, HLA-DRA, CLCA4, SRD5A1, ARHGAP25, GPR45, SLC4A5, PARP6, GNAT1, IRGQ, RNF146, GNG12, GPER1, SDC3, ESM1, RGPD1, FZD10,
KAT2B, ZNF248, RIPPLY2-CYB5R4, FOXF2, SUSD4, MMAB, DEGS1, DGKB, EHHADH, CTBP2, CCDC106, MMP13, NCF4, OPRD1, AOC2, TMEM254, EXT1, GP9, GM2A, LHX2, SERPINB8, EML3, PATJ, PRKCI, PTPRU,
NKRF, TFAP2C, RSL1D1, LRRK1, ZBED2, GOLGA8F, NIPAL3, GNL1, ADAMTSL2, TCEAL1, CYTH2, FETUB, CEL, TMEM265, NPR1, LPCAT3, SLC67A1, MTHFD2L, WNT7B, IMPG2, KIRREL1, BANK1, MYO1F, RLN2, SST,
CYTH3, CERS4, RAB38, ZNF331, ZNF345, PPP2R3A, EFNB1, GMPR, CD40, CNPY3-GNMT, RNF19A, CHRNG, CCNB1IP1, MYCL, VIM, CYSLTR1, ERCC5, BLNK, ANGPTL2, MMP10, MARCHF2, NHERF4, ERCC3, HOXC13, THAP4,
TRIM11, ADGRD2, CLEC5A, BNC1, N4BP3, ENPEP, CHKB, SFRP5, RAPGEF4, SMPDL3A, RPRM, SARM1, SGMS1, SLC4A3, HOMER3, HLA-E, ZNF440, CR2, ERC2, PPP1R9A, CRYBG2, MBD5, ELOB, CKMT1A, LGI2,
RLN1, PTPN1, NHLRC2, CWH43, SPTBN2, ONECUT1, HSPBAP1, HECA, MYF5, RBFOX2, AQP8, MMACHC, TMPRSS2, POU2F3, FOXO3, HRK, BAG3, BPI, HMGN5, FBXL6, RASAL2, PPP1R14D, RABGGTA, COXFA4L2, PAQR5,
PRTN3, PLPPR3, HOXD3, RAPGEFL1, SLC4A8, MTM1, IL17RA, TUBAL3, CHPF, PHF1, PSORS1C1, RPGRIP1, HTR6, ANXA1, NEUROG3, DACH1, MYBL1, GPR65, FANCE, ZSCAN26, ZNF611, MAPK11, DYRK4, CYTIP, TMEM14B,
RPS5, ZNF195, AP3M2, COL4A3, IQSEC2, RNF19B, ITGB7, MTERF4, CNPY4, CHD8, TMEM35B, USP27X, FAM90A1, KCNJ14, GABRD, ALOX15B, BEX3, GPR39, CYP2A6, ZIM3, DERL1, ALDH3A2, EMSY, PCDH8, CCL7,
TMBIM1, PPP1R15A, KIAA0408, RNF39, KANK3, PMCH, RHCE, LINS1, ZNF395, PLEKHH3, ALOXE3, CLPTM1, PSG2, OR51E2, TAF1C, CYP11B2, MARK1, UBE2J1, BASP1, PTK7, SCN4A, SEC22A, ZNF350, PLA2G2F, LPXN,
ZNF79, ITGAV, FGF5, CHST1, SNCG, KCNMB3, CROT, CSF3R, PRDM1, MID2, CLDN17, PI3, IL7R, PRSS23, SH3BGRL, FSCN1, PTPRB, PRDM9, PPL, CD46, HSD11B2, CD22, OGDH, CYP4A11, FAM204A,
CCDC144A, MMP24, EPHA4, GABRG3, GREM1, VN1R1, ACOT11, HSPB3, ARHGEF17, MMUT, CRTAC1, CALM3, PTN, THNSL1, MSR1, KLHL25, IVNS1ABP, MSTN, LRRC19, RASA2, CCR9, PCYOX1, TEX13A, ZNF155, COQ8B

Decreased expression (1000):
MRPS2, AMDHD2, MELK, PLK1, TIMM9, THAP11, MYC, LBR, TCERG1, PSMG1, TCTN1, SUV39H1, DNM1L, MRPL12, INTS3, CEBPA, ARFIP2, POLE2, GLOD4, CASC3, HERPUD1, SACM1L, PYCR1, TATDN2, SPAG4,
UGDH, PUF60, GNAS, PPP2R3C, SLC35F2, SLC25A13, TGFBR2, CDC25B, TLCD3A, CDC20, PLEKHJ1, TXLNA, CCNA2, C2CD5, ZDHHC6, CLTC, G3BP1, GALE, SCCPDH, NCK1, NFKBIA, NUP85, LYPLA1, SCAND1, HMGA2,
PCM1, ABL1, RBM14-RBM4, LOC124907782, DHX29, HMGCS1, ENOPH1, AARS1, BLMH, MARCKSL1, POLR2I, ETFB, STUB1, ENDOG, CHMP6, TRAK2, CNDP2, MNAT1, UBE3C, SLC17A9, ACOT9, PLS1, ALDH1A1, DCK, LPGAT1,
BLVRA, LSM6, CCDC86, BCL7B, TOP2A, C5, ANXA7, NUP133, PIP4K2B, DSG2, TRAPPC3, LDHD, ZW10, PARP1, IDE, RNF220, BDH1, HSD17B11, FABP5, MYLK, AGMAT, RPL36AL, GALK1, ABCE1, VAPA,
RRAGA, ZNF586, SYNGAP1, MAPK13, MPZL1, MGA, GET1, IBTK, SEC23A, CARMIL1, PCYT2, DNAAF2, TBCB, BNIP3, NELFB, TBC1D4, KEAP1, U2SURP, SRP54, PEBP1, GMPPA, GOLPH3, MAPK1IP1L, EPB41L2, ZNF106,
SLC2A6, CHPT1, IGFBP1, USP22, NNT, XPNPEP1, NUDC, PRKDC, SEC16A, SSUH2, USP1, ASCC3, CDK6, SYNE2, MRPS16, ANKRD17, EML4, RBBP4, ASPSCR1, DNAJB2, PAFAH1B3, COL9A3, TIMM13, NOLC1, SRMS,
GMDS, ZMIZ1, KIF13B, IFRD2, FAM216A, CAPN7, UCK2, SERBP1, DDX54, CYTH1, RBM6, FGA, ELAVL1, NARS1, TWF2, RTRAF, ZBTB35, DCP2, ABCF3, DAZAP1, LASP1, PTPN12, SLC25A46, XPO1, HEATR1,
GNG5, CHEK1, MPHOSPH9, MAP3K1, GEMIN2, POLR3D, GTPBP6, TDP1, STX18, UTP20, FBXO7, HDAC1, BAG2, GTF2E2, RRP1B, HAS2, ALDH18A1, LRRC59, TSLIG3A, JMJD6, SEC23IP, NCK2, TPM1, SLC39A4, CHKA,
CDKN2A, TXNDC5, SKIC2, PMPCA, SRSF9, GPATCH8, EAPP, EEIG1, GFPT1, RFC2, DCPS, MAT2A, GOLGA3, FGFR4, GRWD1, TACC3, NPC1, IPO7, TFB1M, MACF1, PSRC1, EED, LTF, PSMG2, FAM222B,
ODAM, HNRNPA2B1, WDR82, SLC43A1, AGL, PUM2, DEPDC1, BAHCC1, NSMF, CDK2AP1, CDK7, AACS, ERBB3, EBNA1BP2, DAG1, FGB, TPX2, APOH, CEP170, MKRN2, URM1, CHEK2, MALT1, LOC100533997, EMID1,
USP8, PTGES3, CCNF, UCHL5, SERPINA3, FGL1, COASY, DKK1, POLA1, TXNRD1, MRPS7, SPDEF, NUP43, DIMT1, RUVBL2, STAT5B, GABPB1, VTA1, ARL6IP4, CCT3, PRPSAP1, CHI3L2, CEP85, TBC1D5, UBB,
SERPINC1, GTF2A2, BCLAF1, APPL1, TUBB4B, STAMBP, MIA, PTCD3, PIP4K2A, CCNB2, ZBTB25, SLC2A8, SOAT2, SNF8, WDR1, VGLL4, GRSF1, PUM1, ARID4A, CHRNA5, SCRG1, THYN1, SLC25A3, DHRS11, TBC1D1,
NLRP2B, FKBP3, PRPF38B, IGF2BP2, TADA2A, EIF4EBP1, RPLP0, KCNS1, LPO, DYNLL1, TMPO, PIK3R1, JPT1, BBOF1, PPP1R8, SNUPN, CDK2AP2, SEH1L, LRRC20, RPP38, ATP7B, TUBA1C, BORA, R3HCC1, RSAD1,
TUBA1B, SNX6, ARID4B, HLA-DMA, MDN1, YARS1, PTP4A2, HEATR3, WAPL, C4BPB, LIPG, HNRNPR, DENR, KIAA0586, DLAT, ATF5, EPRS1, CERS1, SAA4, CDC6, SLC25A10, BUD23, HMG20B, CDK1, CNOT7,
ITIH2, VCP, SF3A1, HMOX1, CHD1L, SPX, ERBB2, CSE1L, MRPS17, UAP1, GNPDA1, PSME3, RIOX1, LOC128031832, HDAC2, SERPINF1, PYGL, DLGAP5, PRUNE1, CBFB, TMEM11, MBNL3, STAT1, TESC, CKAP5,
SEPTIN8, UGT2B28, PSMB3, HNRNPU, POLDIP2, PATZ1, ASF1A, ATP5MC1, SULT2A1, DDX10, SMG5, C1GALT1, HNRNPM, SMAP1, AFG3L2, RBMS3, AAR2, MAGEA12, ZCCHC24, TLE1, RIOX2, USF2, NCAPH, UCHL3, AHSG,
KIF14, TGFBR3, ATF4, TOP2B, NIPSNAP1, FKBP11, SUZ12, POP5, PRDX1, RPL23A, EFHD2, NENF, FAM193A, SLC30A10, KANSL1, KDM1A, CAPN6, PPP2R5D, RPS3A, LDHA, CASP3, CDC123, LANCL2, ACAA1, TBC1D13,
CALM2, CPNE1, YIF1A, VPS4A, MAPK6, ILK, ATOX1, MOGAT2, RPL7, PDF, COMMD1, GAS2, CLTA, QDPR, RPS17, LRRC47, KIF15, KRT10, CDK4, RPL9, SPTAN1, TUBGCP3, AHSA1, MUC7, RPS13,
MBIP, RAB23, NPLOC4, CCT7, ANAPC5, PGAM4, SMCHD1, RPL32, SPG11, DDX46, RPS15, VAPB, VPS51, FXN, LYRM1, CWC25, TUBG1, CTR9, RPL41, TIPIN, LGR5, MDC1, PNN, BIRC2, CSAG2,
VOPP1, MSH6, GPD1L, DUS1L, PRB2, FGG, CHFR, EDF1, RPP30, WDR12, MAGEA2B, UQCR10, NELFA, ADAM10, MRPS35, SELENOF, CNN1, UBP1, UAP1L1, MTHFD2, EMC8, DONSON, CPVL, MRPS27, QPRT,
AATF, PPARG, RNPS1, MEX3C, BLTP3B, CHERP, BRD3, TNNC1, ACTG1, ZNF443, ZNF518A, SMYD5, MAP4, OTUD3, CASP7, SYNGR3, RPS18, NAE1, B4GAT1, CNIH1, EIF4ENIF1, RPL7A, MXRA8, GCNT3, SPDL1,
FARP1, EIF2S3, LAP3, CLIC4, EEF1A1, PPIA, PITPNB, REV3L, CHMP4B, NISCH, NARS2, SELL, MORF4L2, ECD, HKDC1, GNA11, F5, SLIRP, RHOT1, TULP4, GRPEL1, THOC1, RAB22A, ANP32E, GNE,
ATP9B, PAIP1, MTTP, GMPPB, SEPTIN9, EIF4H, MRPL23, MOSPD2, TMEM97, ANAPC15, ANKRD27, HLA-DRB4, CUTC, VRK2, DBF4, RPS10, FDFT1, COBL, SARS2, TMX1, GCN1, TRIM28, HSP90AA1, IGFBP4, EDC4,
CRLF3, ATP5F1E, ANKRD40, FLOT2, LARS1, ABHD14A, COL6A3, NRIP1, STX1A, CD302, CAMKK2, SLC25A40, CHCHD3, REXO4, DET1, MED24, CRLF1, RPS15A, CTBP1, NUTF2, RPL30, RPS24, DYNC1H1, YTHDF3, NUP210,
CSTF3, NEK4, GYG1, NANS, DNMT3B, SIRPG, PRB4, APOD, MSX1, WDR77, NEK2, GPX7, TFPI, LOC124908558, LIME1, SQSTM1, SBNO1, ATAD3A, RFX7, KIF2A, TF, SSNA1, LSM2, ZNF556, PUS7,
APOA1, ST6GALNAC2, FXYD1, PDE3B, ZPR1, IDH3A, AASDHPPT, LMNB1, ROCK2, SAC3D1, MELTF, SLC19A2, NR1D2, PFAS, COPB1, NDUFV2, LAG3, SNRPF, FRAT2, TRAPPC8, F7, PCBP1, STT3A, DHRS2, ACBD3,
PDCD2, SLIT2, MRPL19, SNRNP40, PSMC4, OPRPN, PFDN2, LTN1, LPP, CNTNAP1, TTC28, HMGCR, SF3A2, SERPIND1, SRSF2, MYO18A, RPS4X, LRIG3, ERAL1, ACTG2, SLPI, AKR1D1, THAP12, COCH, MAGEA1,
NUDCD3, PICALM, FKBP5, ISLR, ERH, PPP1CC, APOC3, BICD2, SGTA, RNF4, NEK9, TJP2, COG2, PCNA, YKT6, SERPINF2, HACD1, SEPTIN7, FN3KRP, CALU, FER, DMAC2L, ZWILCH, POLR1A, PSMD10,
CDK12, RELB, RBM19, RPS12, SYNGR2, DDX51, MRGBP, AGO2, CPED1, RPL38, LYPLA1-TCEA1, PRPF39, SATB1, ATP6V0B, KAT7, RPL22, PRB3, PTBP3, AURKAIP1, POLA2, CAPN3, AK4, KDM3B, ITPRID2, LAGE3,
MED22, RBM42, S100P, VWA1, AURKA, ZNF516, SMC4, CCT6A, AKAP10, STX17, PSMD7, RPS2, IQSEC1, TALDO1, CNPY3, MACIR, MED28, ODF2, KYAT1, NADK, APOA2, DCPH1, MEAF6, SIGMAR1, PMP2,
CPNE3, VCAN, MLH1, OCEL1, INTS13, IGF2R, LRBA, SPHK1, SLC1A4, RPL27A, SNU13, RPS27, CPPED1, ANKRD10, UBA2, TUBA1A, DNMBP, ASAP1, KPTN, CYBA, RPS6KC1, TBC1D10C, IPO5, SACS, MIS18BP1,
CHST11, UXT, SCAF8, RIOK2, KLHL21, CWF19L1, XPO6, RPS29, CARM1, KRT76, C1S, SIAH2, SPTBN1, CCT4, SEC13, ATAD2, PDE6G, RPL14, SLC27A5, PRKAR1A, SLC7A1, HNRNPD, KAT5, CTPS1, RPS23,
TRIM32, SLC6A4, PLEKHB1, CAMKMT, NPR2, VIL1, ADGRE5, ZNF428, ZDHHC14, LSM7, ARPC1A, DPM2, MRPL46, HS2ST1, SYNCRIP, VKORC1, FAM50A, ATP5IF1, CHMP7, ARFRP1, POLR2F, ABCA6, TRIM25, RPAP1, MVD,
GMFB, DNAJB1, DIABLO, MFAP1, GSPT1, MTMR2, PMF1-BGLAP, HRC, SRRD, RPS16, STAU1, SLC38A10, GALNT10, FMOD, USO1, SLC9D1, ABCC2, NACC2, TCN1, S100B, ASH2L, ANP32B, ELOVL2, UBE2S, DARS2,
FOXA2, MRPL42, PIK3R4, SRSF3, CXCL8, SHCBP1, GSTM5, CTDSP1, PLIN3, A2M, IMPA2, CYREN, TRPC4AP, CACYBP, UTP18, PDCD6IP, TAF9B, SOX10, ADGRE3, RPL36A, IFT81, NFYA, SORD, NOL9, KIF11,
IMPA1, PAAF1, NOC3L, TM9SF2, IGFLR1, SERPINA10, ADNP2, SMCO4, SIX1, PSMB1, PNKP, RPS6KA3, HNRNPAB, XPOT, SLC6A14, ACTMAP, PDIA5, NUS1, ARL2, MYBPC1, PDS5A, GPX4, WSB2, FOXRED2, ZNF672,
CENPN, KPNA3, RPS26, RBM39, PHF10, PWP1, NUBP2, CPAP, MRPL24, ARF5, HMMR, CD5, RPL27, MCRS1, ZCWPW1, PUS7L, BRCA1, ADD1, SMC5, ACSS3, GPX2, JTB, ARGLU1, TPT1, PRPF4,
ZC3H13, YWHAH, HERC1, SLF2, FPGS, HIGD1A, RPS27A, WDR18, RBM28, NDUFV1, ANXA6, USP39, ATP5F1A, CLINT1, OIP5, COQ4, LGALS14, RNF38, NECAB3, FAT1, CD3E, MFAP4, ARHGAP19, ANKRD1, SET,
PARN, ARFGEF2, RPL36, EXTL2, ZNHIT6, DVL1, RPS19, TM4SF1, PSMD3, RAP1GAP, UBE2NL, JADE1, AKAP8, SMARCC1, PUM3, BUB3, TRIP13, NUP88, DEPDC5, ZMYM4, UQCRQ, TDG, PRR16, PCDH9, HIVEP3,
HNRNPDL, SCFD1, SPOUT1, APBA3, TUBB, SSBP3, DNAJC2, USP14, ASGR2, MPPE1, SDAD1, PGC, ALG6, NKAPD1, CAPNS1, GLRA2, HOMER1, MAGED1, CENPE, SREK1, TMEM123, CKLF-CMTM1, NTM, SNRNP25, AGO1

Gene list: CRCGN008_HEPG2_24H:C21
mitoxantrone 5.0 um perturbation at 24 h in HEPG2 (Carcinogenome)
